# CPC006 VCAP 24H-mst- 312-11.1

Organism: Homo sapiens
Source: Enrichr library LINCS L1000 Chem Pert
Set type: genes differentially expressed after treatment with a drug or compound
Resource: https://clue.io/

Up-regulated or higher (70):
ALOX5AP, AP3S2, APOE, ARHGAP28, ARID4B, ARSD, ASMTL, ATP2C1, B3GALT4, BAP1, BFSP2, BMP7, CA12, CALCRL, CALU, CCDC6, CD93, CDK2, CHRDL1, CIZ1, CLCN7, CLTA, CXCL10, CXCL9, CYP4F11,
DCAF11, DDX28, DLD, DNAJC9, ERC2, FERMT2, GAPDH, GHR, GNB5, GRK6, GRN, HDC, HIP1R, IFT122, IQGAP1, ITCH, KCNQ1, LAGE3, LOXL1, LOXL2, LRRC14, LSM14A, MAP2K3, MARS1, NAXD,
NOTCH1, NOX4, NRP2, PKP3, PLXDC1, PLXNA1, PNMA2, PUDP, RNASEH2A, SGF29, SLC30A10, SLC38A7, SPAG7, TANK, TCP11L1, TEAD3, TM2D3, TNFAIP8, XBP1, ZNF33B

Down-regulated or lower (90):
ABHD2, ACSL5, ADD1, ANKEF1, ANXA2P3, APBA2, APOBEC1, ARID5A, ART3, ATP5PF, BCL7A, BMP1, BSPRY, BST2, CABIN1, CADM1, CALM3, CAPN2, CAPRIN2, CCNF, CETN3, CHEK2, CLASP2, COG7, CROCC,
CTTN, CYP2W1, DGKA, DICER1, DNAJB6, DPP6, DTNA, DTNB, ECEL1, EFCAB14, EIF1, EXTL3, FABP7, FBN1, FERMT2, FGFR2, FKBP4, FLNB, FN1, FPGT, GART, GRAMD4, H2BC8, HDGFL3, HLA-DPA1,
HMGCR, HNRNPL, HSPA1A, IGFALS, IHH, KIAA0485, KLK13, KNL1, LDAH, LPGAT1, NIBAN1, NOLC1, NPC1, NUP93, P4HA2, PAICS, PDLIM1, PLOD3, PROS1, RBM6, RGS10, SHTN1, SMNDC1, THAP11, TMEM242,
TRMT13, UBE3C, UFM1, WNT6, ZMYM2, ZNF783, ZNF787, ZNF79, ZNHIT2, ZNHIT3, ZNHIT6, ZSCAN12, ZSCAN16, ZYX, ZZEF1
